Organism: Mus musculus
Source: Enrichr library Gene Perturbations from GEO
Set type: genes differentially expressed after knockdown, knockout, mutation or overexpression of the named gene
Resource: http://www.ncbi.nlm.nih.gov/geo/

Up-regulated or higher (331):
Or10aa1 Or5ak25 Cylc2 Kcnq4 Notum Dgkg Sct Sult2a3 Il36a Dtx1 Defb2 Arc Trim30a Ccdc142 Sval1 Gykl1 Cacng4 Cx3cl1 Fibcd1 Cnmd Msc Dmp1 0610039H22Rik Glt6d2 Or10a3
LOC100503831 Lgals7 Tnn Calb1 Rassf9 Pla2g2e 1110015O18Rik Pgcka1 E430014L09Rik Speer5-ps1 Ifit3 Caln1 Cav3 4930578I06Rik Lrrc4b Dnajc22 Mei1 LOC102632051 Defb9 Scx Usp18 Fam181b Fcgbp Penk Msx1
Cxcl10 Cfap95 Slfn9 Ccl20 Bglap3 Fmr1nb Mhrt Rbp4 Aqp12 H2-DMb1 Clrn1 Galnt14 Ifi44 Fxyd3 Kap 2210418O10Rik Bst2 Hmgb4 Cfap52 Sycp1 Oas2 1700001N15Rik Sox6os Tmt1b Dnai2
Krt26 Hr Oas1a Gpd1 4930546C10Rik 1700025L06Rik Gm11545 Apln Dmrta2 Gm26688 Bcl11a 1700112J16Rik Sostdc1 Kcnk1 Cfap263 Col22a1 Serpinb9f Prss12 Apol9a Kcna2 Oas1g Dlx6 Khdc1c Tcf15 Serinc2
Abcg5 DUSP13 Npy6r Npvf Pcp4 4930442P19Rik Rgsl1 Ccl5 Hsh2d Six2 Cdh6 Apol6 Igtp Cables1 Krtap1-5 Tbx4 4930562F07Rik Or51t4 Kirrel3 Pitx1 Ifi44l Grb7 9530010C24Rik Wif1 Irf7
AW556556 Lhx2 Lgals3bp Defb7 Scn3b Mx1 Slamf8 Semg1 Tgtp1 Adamts8 Phf8l Notumos Lrrc75b Rsad2 Erg Rtp4 Adh4 Ccdc121 Otor Mx2 Apol9b Chst7 Nts Lhfpl1 Tex11
Inpp5j Tfap2b Wnt5b Ttll8 Oas3 Hrc Nrgn Ces2f Klhl40 Gm671 Oas1d Sult2a7 Nos1 Cpa4 Syce3 Orm3 Oasl1 Ppp1r14d Akp3 Speer4d Cts7 Cldn18 Esm1 Alx1 Smpdl3b
Or1j19 Sox18 Ppef1 Magea8 2310007H11Rik Tmem221 Cldn4 Cilp2 Ccna1 Hes7 Lhx9 Ssmem1 Ifit3b Pls1 Kprp Or6c8 Lrrtm3 Cd207 Tslp Phf11a Hoxd13 LOC382693 Fam131c Myl7 Rgs5
Gng4 Pax7 Dlx5 Mbl1 Tacstd2 Tcp10c Cxcr2 A930016O22Rik Tuba8 Entpd3 Rlbp1 Flg Cxcr6 Cyp4a29 Plek2 Gpr6 Izumo3 Prdm8 Prkcq Iigp1 Hsd17b2 Hdgfl1 Trpv6 Ly6d Icam2
Plk5 Trim50 Cytl1 Cnih3 Comp Cyp2a5 Dnah14 Slc5a8 Isg15 Bpifb5 Cwh43 Cybrd1 Epyc 1700019A02Rik S100a8 Gjb3 Ifi47 Tcp11x2 9530056K15Rik Ifit1 C2cd4a Pip5kl1 4933412E24Rik Inmt Pkd2l1
H2-Q8 A930010G16Rik 4933406K04Rik Cxcl9 Asic4 Lmo1 Bmp10 9430097D07Rik Meikin 4930563M21Rik Prg4 Trim30d Gm12250 Sprr1b Dhx58 4931419H13Rik Dio3 Lrrd1 Psmb9 4930573C08Rik Gsta2 4932407I05 GM20158 Phf11d Npas2
Slc35f1 Slfn2 Xaf1 Slco4a1 Lypd6b Atp12a Ucma 5430402E10Rik Fabp9 Smim43 Ca10 Sult1d1 Barx1 Cmpk2 Fgf5 Pgbd5 Ptpn22 Gm16982 Gbp3 Adamts3 Pkp1 Ceacam10 Deup1 Ccl21a Cxcl17
Ffar2 Thbs4 Psmb8 Zbp1 Cdx2 Hapln1 Ifi27l2a Oasl2 Oas1b Cd5l Bglap 1700041B01Rik Pou5f1 Acox2 Clec4f A230059G12Rik Hoxa13 Ifnb1 H2-T24 Xist Art1 5730585A16Rik H2ap 1700066J03Rik Fetub
Tnnc2 Sp110 Batf2 Pbsn Oas1f B130016D09Rik

Down-regulated or lower (269):
Ear3, Tyrobp, Mapt, Myo1g, Ccl3, Odam, Npy1r, Cilp, Pth, Tril, Pcsk9, Erv3, Afp, Bcl2a1b, 5430430B14Rik, Ctss, Msln, Lhx8, Pirb, Lyl1, Cabp7, Adamts15, Unc45b, Gpr75, Cd53,
Or52ab7, Cd14, Ear1, Mup3, Mup4, Clec1a, Tmeff2, Rpl39l, Dlk1, Akap12, Fcgr2b, Duoxa2, Rpp25, Adgre1, Cygb, Laptm5, C1qa, AF251705, Mup6, Reg1, Haao, Xdh, Cdh1, Il10ra, Mup5,
Prl7d1, Krt20, Gjb6, Bnc1, Gjc2, Pgm5, Hk3, Ncf4, Gm10266, Tigd3, Or9s23, Ctla2b, C1qb, Serpina1d, Brinp3, Lncbate1, Irag2, Ms4a6b, Bbox1, Hoxc8, Or10j27, Reg3g, Stfa3, Reg3a, Eif2s3y,
Speer4b, Pld4, Ace2, Or6z1, Pmch, Heg1, Kera, Slc6a13, Casp1, Rnase2a, Hoxd1, Acadm, Nckap1l, Ly86, Lcp1, Dmrt2, Pdc, Spink8, Rac2, Eps8l3, Ulbp1, Slc15a3, Unc93a, Clca1, Slc47a1,
Isx, Zdbf2, Kcnh6, Taar2, Mcpt2, Fcgr4, Sash3, Ms4a7, Sectm1a, Cd300lf, Mgam, Gm5123, Myo1f, Bcl11b, Omt2b, 4930415C11Rik, Steap4, Emx2, Abcb1a, Lancl3, Clec4d, Sfrp4, Ctla2a, P2ry10, Ahsg,
Tent5c, Lgr6, Clca2, Prl8a2, Zar1, Selplg, Gje1, Ccl4, Slitrk1, Vmn1r80, Dppa1, Or5an9, Gm9895, Or2y16, Syt13, Fermt3, Fcrl2, Fcgr3, Egfl6, Lpl, Irx1, AB041806, Rgs1, Agtr2, Lyzl4,
Lilrb4a, Slc26a4, Trem2, Arhgap25, Mup1, Ren2, S1pr4, Ccl6, Hoxd3os1, Lyz1, Hkdc1, Nxpe5, Hs3st4, F3, Ina, Grem2, Ms4a4d, Cd72, Fam110c, Ptn, Pla2g3, Clec4n, Serpind1, Mrc1, 6330415B21Rik,
Sfrp1, Or52ae9, Btk, Lpxn, Ptgds, Irx2, Cyp4a12b, Htra4, Slc13a4, Nrros, Or6c209, Or52ae7, Irf8, Trpc3, Ccr5, Ebi3, Sema5a, Vtn, Apol7c, Ms4a6c, Gpsm3, Lyz2, Hcls1, Tnf, Olr1,
Cd52, A230060L02Rik, 4932443L11Rik, Or5m3, Igfbp6, Fcgr1, Fcer1g, Cldn11, Il31ra, 4930434F21Rik, Dynap, Mup8, Vav1, Ear10, Ncf2, Ms4a6d, GM7111, Gzma, Cdh5, C030047K22Rik, Septin1, Gatm, Pilrb1, Kcnj8, Fmo2,
4930525G20Rik, Or52b2, Des, Tnfaip8l2, Angpt2, Cyp4b1, Abcc9, Mixl1, Mpeg1, Fgl2, Or14j3, Inpp5d, C1qc, Trdv2-2, Vax2, Cyp4f39, Ntn1, Pf4, Reg3b, Or1l8, Ccl12, Stab1, Wt1, Lcp2, LOC102632436,
Klf17, Twist2, Nxph1, Tcf23, Saa3, Csf1r, 9630041G16Rik, Tlr7, 4930448O17Rik, Msr1, Mmp13, Clec4a2, Gfra1, Ppp1r2-ps9, Cdkn1c, Aif1, Dpt, Folr2, Ccdc85a

Gene set: Atm knockout mouse GSE23116 sample 1902
Study: GSE23116
